Organism: Homo sapiens
Source: Harmonizome dataset NIBR DRUG-seq U2OS MoA Box Gene Expression Profiles
Set type: drug perturbation
Association: gene-drug perturbation associations by differential expression of gene following drug perturbation
Measurement: gene expression by RNA-seq

Increased expression (9):
RPS28, KRT81, KRT18, CDC20, FBXW5, RPL27A, MYL2, COX7C, TOX3

Decreased expression (4):
TOR3A, NUMA1, ZFAND2B, PBRM1

Gene set: BD-19-MD69_1uM
Dose=1uM, l-Isoleucine, CRHR1 agonist;Apoptosis Inhibitors;Branched Chain Amino Acid;Calcium Channels (Voltage-Gated) alpha2/delta Subunit Ligands targeting ACADSB, BCAT1, BCAT2, CACNA2D1, CRHR1, CACNA2D2, CACNA2D3, CACNA2D4 (Novartis, 6306)
Link: https://pubchem.ncbi.nlm.nih.gov/compound/6306
